Gene set: BB-57-AZ77_0.01uM
Species: Homo sapiens
Database: Harmonizome dataset NIBR DRUG-seq U2OS MoA Box Gene Expression Profiles
Description: Dose=0.01uM (Novartis)
Set type: drug perturbation
Association: gene-drug perturbation associations by differential expression of gene following drug perturbation
Measurement: gene expression by RNA-seq

Increased expression (10):
RPS16, RPS11, SERPINA6, TKTL1, TMSB4X, STMN1, DDB2, RPL5, VIM, ZNF90

Decreased expression (72):
- TNFRSF12A (TNF receptor superfamily member 12A)
- TXNRD2 (thioredoxin reductase 2)
- RPS15 (ribosomal protein S15)
- COX6B1 (cytochrome c oxidase subunit 6B1)
- PSMD3 (proteasome 26S subunit, non-ATPase 3)
- DTYMK (deoxythymidylate kinase)
- MFSD2B (MFSD2 lysolipid transporter B, sphingolipid)
- POLR2L (RNA polymerase II, I and III subunit L)
- CAVIN1 (caveolae associated protein 1)
- RHOC (ras homolog family member C)
- TAGLN2 (transgelin 2)
- SNRPB (small nuclear ribonucleoprotein polypeptides B and B1)
- EIF5AL1 (eukaryotic translation initiation factor 5A like 1)
- YDJC (YdjC chitooligosaccharide deacetylase homolog)
- MPST (mercaptopyruvate sulfurtransferase)
- MLF2 (myeloid leukemia factor 2)
- MZT2B (mitotic spindle organizing protein 2B)
- SELENOM (selenoprotein M)
- SDC4 (syndecan 4)
- CD320 (CD320 molecule)
- EIF4EBP1 (eukaryotic translation initiation factor 4E binding protein 1)
- FSTL3 (follistatin like 3)
- C19orf33 (chromosome 19 open reading frame 33)
- NCLN (nicalin)
- CSRP1 (cysteine and glycine rich protein 1)
- FDX2 (ferredoxin 2)
- SEC61A1 (SEC61 translocon subunit alpha 1)
- RPL37A (ribosomal protein L37a)
- PYCR1 (pyrroline-5-carboxylate reductase 1)
- NUBP2 (NUBP iron-sulfur cluster assembly factor 2, cytosolic)
- SRMS (src-related kinase lacking C-terminal regulatory tyrosine and N-terminal myristylation sites)
- APEH (acylaminoacyl-peptide hydrolase)
- MT1E (metallothionein 1E)
- TNFRSF10B (TNF receptor superfamily member 10b)
- GSDMD (gasdermin D)
- VAPA (VAMP associated protein A)
- CD151 (CD151 molecule (Raph blood group))
- CCNI (cyclin I)
- MRPL12 (mitochondrial ribosomal protein L12)
- TMUB1 (transmembrane and ubiquitin like domain containing 1)
- RRAS (RAS related)
- TOP3B (DNA topoisomerase III beta)
- HMGA1 (high mobility group AT-hook 1)
- AP2S1 (adaptor related protein complex 2 subunit sigma 1)
- BCL7C (BAF chromatin remodeling complex subunit BCL7C)
- TOMM40 (translocase of outer mitochondrial membrane 40)
- ATP5F1D (ATP synthase F1 subunit delta)
- TSPAN4 (tetraspanin 4)
- MRPS34 (mitochondrial ribosomal protein S34)
- EGFL7 (EGF like domain multiple 7)
- CUTA (cutA divalent cation tolerance homolog)
- RPL35A (ribosomal protein L35a)
- NDUFB10 (NADH:ubiquinone oxidoreductase subunit B10)
- IFRD2 (interferon related developmental regulator 2)
- AURKAIP1 (aurora kinase A interacting protein 1)
- GPR137 (G protein-coupled receptor 137)
- ATP5ME (ATP synthase membrane subunit e)
- COX8A (cytochrome c oxidase subunit 8A)
- NF2 (NF2, moesin-ezrin-radixin like (MERLIN) tumor suppressor)
- TXN2 (thioredoxin 2)
- POLR2I (RNA polymerase II subunit I)
- RPLP2 (ribosomal protein lateral stalk subunit P2)
- RPS6KB2 (ribosomal protein S6 kinase B2)
- PPAN-P2RY11 (PPAN-P2RY11 readthrough)
- FARSA (phenylalanyl-tRNA synthetase subunit alpha)
- NTMT1 (N-terminal Xaa-Pro-Lys N-methyltransferase 1)
- STK32C (serine/threonine kinase 32C)
- EDF1 (endothelial differentiation related factor 1)
- SNX17 (sorting nexin 17)
- ATOX1 (antioxidant 1 copper chaperone)
- FES (FES proto-oncogene, tyrosine kinase)
- PLEC (plectin)
